# hnRNPL Fetal Liver Knockout GSE57875

Organism: Mus musculus
Source: Enrichr library RNA-Seq Disease Gene and Drug Signatures from GEO
Set type: genes differentially expressed between conditions of a GEO RNA-seq study
Resource: http://www.ncbi.nlm.nih.gov/geo/

Up-regulated or higher (499):
Aaas, Aars1, Abce1, Abcf1, Abcf2, Actb, Actg1, Add2, Adrm1, Adsl, Aen, Ahctf1, Ak2, Akap1, Aldoa, Aprt, Arf1, Arhgdia, Asns, Ass1, Atad3a, Atf4, Atic, Atp13a3, Atp1a1,
Atp1b2, Atp2a2, Atp5f1a, Atp5f1b, Atp5mc1, Atxn2l, Bax, Bcas2, Bms1, Bop1, Bsg, Bysl, C1qbp, C2cd4a, Cad, Canx, Carm1, Ccdc137, Ccdc86, Ccnd2, Ccne1, Ccng1, Cct2, Cct3, Cct4,
Cct5, Cct7, Cct8, Cdc20, Cdc25a, Cdc34, Cdc37, Cdkn1a, Cdt1, Cdv3, Celf1, Cfl1, Cherp, Chtf8, Cited4, Clint1, Clptm1l, Cluh, Cmah, Cnbp, Coa5, Cox4i1, Cox8a, Cpd, Cpox,
Cs, Cse1l, Ctps1, Cyc1, Nopchap1, Dazap1, Ddx1, Ddx18, Ddx21, Ddx27, Ddx39a, Ddx39b, Ddx3x, Ddx54, Ddx56, Def6, Dkc1, Dlst, Dnaja2, Dnajc11, Dnajc7, Dot1l, Dus1l, Dynll2, E2f4,
Ebna1bp2, Edc4, Eef1d, Eef1g, Eef2, Eftud2, Eif2b1, Eif2b5, Eif2s1, Eif2s3x, Eif3b, Eif3d, Eif3g, Eif3l, Eif4a-ps4, Eif4a1, Eif4e, Eif4ebp2, Eif4g1, Eif4g2, Eif4h, Eif5, Eif5a, Eif6, Elac2,
Emg1, Eno1, Epdr1, Eprs1, Etf1, Ewsr1, Fam120a, Fasn, Tbrg4, Fau, Fbl, Fkbp4, Fpgs, Fth1, Ftl1, Ftsj3, Fubp1, G3bp1, Gadd45gip1, Gapdh, Gars1, Gart, Gata1, Gcn1, Gemin5,
Gfm1, Gm10359, Gm12671, Gm12918, Naa12, Gm7336, Got1, Got2, Gps1, Grb10, Grwd1, Gstp1, Gtf2h1, Gtf3c1, Gtpbp4, Gtse1, H3f3b, Hars1, Hba-a1, Hba-a2, Hbb-bs, Hbb-bt, Hcfc1, Hdgf, Hdlbp,
Heatr1, Hectd1, Hgh1, Hk1, Hmga1, Hnrnpa0, Hnrnpa1, Hnrnpab, Hnrnpf, Hnrnpk, Hnrnpll, Hnrnpm, Hnrnpu, Hsp90aa1, Hsp90ab1, Hspa4, Hspa8, Hspa9, Hspd1, Hspe1, Hsph1, Htra2, Ifrd1, Ifrd2, Impdh2,
Ino80e, Ipo4, Ipo5, Irs2, Isyna1, Klf1, Kpna2, Kpnb1, Larp1, Ldha, Letm1, Lgals1, Lonp1, Lrrc47, Lrrc59, Lyar, Mak16, Mat2a, Mcm2, Mcm3, Mcm5, Mdh2, Mdm2, Mdn1, Mettl16,
Mif, Mlf2, Mogs, Mrpl12, Mrpl17, Mrpl9, Mrps18b, Mrps5, Mrto4, mt-Atp6, mt-Nd3, Mt1, Mt2, Mta2, Mthfd1, Mthfd2, Mybbp1a, Myc, Naa10, Naa40, Nadk, Nars1, Nat10, Nfx1, Ngp,
Nip7, Nme1, Nob1, Noc2l, Noc4l, Nol10, Nol11, Nol6, Nol9, Nolc1, Nomo1, Nono, Nop16, Nop2, Nop56, Nop58, Nop9, Nploc4, Npm1, Npm3, Nsfl1c, Nsun2, Nubp2, Nucleolin, Nudc,
Nup153, Nup214, Nvl, Odc1, Pa2g4, Pabpc4, Pcbp1, Pcbp2, Pdcd11, Pdha1, Pfas, Pfn1, Pgam1, Pgk1, Pgp, Phb1, Phb2, Phgdh, Phykpl, Pidd1, Gpi1, Pklr, Pkm, Pmm1, Pmpca,
Pno1, Podxl, Polr1a, Polr1b, Ppa1, Ppan, Ppat, Ppid, Ppm1g, Ppp2r1b, Ppp5c, Pprc1, Prelid3b, Prkab1, Prmt1, Prmt5, Prpf19, Prpf31, Prpf8, Prpsap1, Prrc2a, Prrc2b, Psat1, Psmb10, Psmb3,
Psmb4, Psmc1, Psmc2, Psmc4, Psmd2, Psmd3, Psmd4, Psmd7, Psme3, Psrc1, Ptbp1, Ptma, Ptp4a3, Ptpn7, Pum3, Pwp1, Pwp2, Pycr2, Rabggtb, Rack1, Rad23b, Ran, Ranbp1, Rangap1, Rars1,
Raver1, Rbm14, Rbm17, Rbm19, Rbm28, Rbm3, Rbm38, Rcc1, Rnf126, Rnps1, Rpl10, Rpl10a, Rpl13a, Rpl14-ps1, Rpl15, Rpl18, Rpl19, Rpl27, Rpl27-ps3, Rpl28, Rpl29, Rpl41, Rpl6, Rpl7a, Rpl7l1,
Rpl8, Rplp0, Rplp1, Rps12, Rps14, Rps16-ps2, Rps2, Rps5, Rps6-ps4, Rpsa-ps10, Rrm2, Rrp12, Rrp7a, Rrp9, Rrs1, Rsl1d1, Ruvbl1, Ruvbl2, Sars1, Sec13, Sec61a1, Selenot, Serbp1, Set, Sf1,
Sf3a2, Sf3b3, Sf3b4, Sfpq, Shmt2, Slc16a1, Slc16a3, Slc19a1, Slc25a3, Slc25a4, Slc25a5, Slc35a4, Slc39a7, Slc3a2, Slc7a1, Slc7a5, Smyd5, Snrnp200, Snrpb, Snu13, Snx5, Srm, Srp72, Srprb, Srrm1,
Srsf2, Stip1, Strap, Surf2, Taf10, Tagln2, Tars1, Tars2, Tbl3, Tcof1, Tdg, Tfdp1, Thop1, Thumpd1, Timm13, Timm23, Tnpo1, Tomm20, Tomm40, Tomm5, Tomm70a, Tpi1, Traf4, Traf7, Trmt1,
Trmt6, Trmt61a, Tsr1, Tuba1b, Tubb5, Tubb4b, Tufm, Txn2, Txnrd1, U2af2, Uba1, Uba2, Ubb, Ube2i, Ube2m, Ube2s, Ube2v1, Ubr4, Upf1, Uqcrc1, Urb1, Usp10, Usp36, Usp39, Utp14a,
Utp18, Utp20, Utp4, Vcp, Vdac1, Wars1, Wdr12, Wdr18, Wdr3, Wdr43, Wdr46, Wdr55, Wdr74, Wdr77, Xpo4, Xpo6, Ybx1, Ybx3, Zc3h4, Zfp207, Zfpm1, Zmat3, Zfp106, Znrd2

Down-regulated or lower (497):
Abca3 Abcb10 Abcb4 Acsl5 Acss1 Actr3 Adam10 Add1 Adgrg1 Afg3l2 Afp Ago1 AI314180 Akap13 Akap9 Akr1a1 Alas1 Alb Aldh2 Ampd2 Ampd3 Anapc1 Anapc5 Ank1 Anp32a
Anp32b Anp32e Ap1b1 Aplp2 Apobec3 Apoe Aqp1 Arhgap19 Arhgap45 Arhgdib Arl5a Arl6ip1 Arpc1b Arrb1 Asap1 Aspm Asxl1 Atf7ip Atl3 Atp11b Atp8a1 Atp8b4 Atrx B2m Baz1b
Bclaf1 Bnip3l Brca2 Brd8 Cracd Calr Casp2 Casp3 Cat Cbx3 Cbx5 Ccna2 Ccnb2 Ccni Cd24a Cd34 Cd47 Cd93 Cdk6 Celf2 Cenpe Cenpf Cep192 Cep350 Cep85
Cggbp1 Chd9 Cldn13 Clic4 Cltc Cmtm7 Cnot1 Cnot6 Cnot6l Cntrl Cop1 Coro1a Coro2a Csgalnact2 Csrp1 Ctdsp1 Ctdsp2 Ctsb Ctsg Cul4a Cul7 Cyb5r3 Cyfip2 Cyth3 Tmem131l
Dcaf7 Dcaf8 Ddb1 Ddx17 Ddx5 Ddx6 Dek Dennd4a Dnmt3a Dock10 Dock2 Dock8 Dpy19l1 Eef1a1 Eef1b2 Eid1 Eif4b Eif5b Elane Elf1 Emb Ep400 Eps15 Erbin Erdr1x
Ermap Erp29 Etv6 Ezr F13a1 Fam107b Fam111a Fam117a Fech Fmnl1 Fuca2 Fut8 Galnt1 Glg1 Gm10123 Gm10163 Gm10275 Atp6-ps Gm13237 Gm15387 Gm15500 GM15662 Hectd4 Gm20716 Gm28438
Gm28661 Gm29216 Gm4149 Gm4332 Gm5641 Rps7-ps3 Gm6863 Gvin4 Gnai2 Gnai3 Gnas Golga4 Gpx1 Gstm5 Gtf2i Gypa H2ax H2az1 H3f3a Hebp1 Hemgn Herc1 Hjurp Hmbs Hmga2
Hmgb1 Hmgb2 Hmgb3 Hmgn2 Hmmr Hnrnpa2b1 Hnrnpa3 Hnrnpd Hnrnpdl Hnrnph1 Hnrnpl Hnrnpul2 Hp1bp3 Hsp90b1 Hspa5 Huwe1 Iars2 Ide Idh2 Ifngr1 Igf1r Igfbp4 Ikzf1 Il17ra Inpp5d
Ints6l Iqgap2 Itga4 Itgb1 Itm2b Ivns1abp Jak2 Jmjd1c Kdm3b Kdm5c Kif11 Kif15 Kit Klf3 Kmt2a Kmt2c Knl1 Kntc1 Laptm5 Lars2 Lbr Lcp1 Ldb1 Lig1 Limd2
Lpcat1 Lpin2 Lta4h Ly6e Macf1 Macroh2a1 Matr3 Mcm6 Mfsd2b Mga Mid1 Mki67 Mlec Mns1 Mob1a Morf4l1 Mpo Msh2 Msi2 mt-Co1 mt-Co2 mt-Co3 mt-Cytb mt-Nd1 mt-Nd2
mt-Nd4 mt-Nd4l mt-Nd5 mt-Nd6 Mtch1 Mtmr3 Muc6 Myb Mycbp2 Mylk3 Myo18a Nadk2 Ncapd2 Nckap1l Ncoa4 Ncor1 Nedd4 Nipbl Nisch Noct Nr3c1 Nsd1 Nsd2 Nsmaf Nucks1
Numa1 Nup210 Nusap1 Nxpe2 Oaz1 Oga Ogfrl1 Ogt Osbpl8 Pabpc1 Paics Paip2 Pck2 Pcm1 Pdcd4 Pdia3 Pdia6 Pdk1 Pds5b Pfkl Phf10 Phf14 Picalm Pik3r1 Plac8
Plcb2 Plcg2 Plin2 Polr2a Ppia Ppm1l Ppp1cb Ppp1r15b Ppp1r9b Ppp6r3 Prdx2 Prg2 Prtn3 Psap Psip1 Psme1 Psme4 Ptbp3 Ptp4a2 Ptpn6 Ptprc Ptprs Pum2 Qser1 Rab3gap1
Rab44 Rab8b Rac2 Rad21 Rad50 Ralgapa1 Ranbp2 Rbbp4 Rbm25 Rcor1 Rfc2 Rfwd3 Rgs12 Rhag Rhd Ripor1 Rnf145 Rpl10-ps3 Rpl10a-ps1 Rpl13 Rpl14 Rpl17 Rpl22 Rpl22l1 Rpl23
Rpl23a Rpl26 Rpl27a Rpl28-ps1 Rpl3 Rpl30 Rpl31-ps8 Rpl32 Rpl35 Rpl35a Rpl37 Rpl38 Rpl39 Rpl9 Rplp2 Rps12-ps3 Rps13-ps2 Rps15a Rps16 Rps17 Rps19 Rps20 Rps21 Rps23 Rps23-ps1
Rps24 Rps25 Rps27 Rps27a Rps29 Rps3 Rps3a1 Rps4x Rps6 Rps6ka1 Rps7 Rps8 Rpsa Rreb1 Rrm1 Rsrp1 Rtn3 Runx1 Selenbp1 Sell Serinc3 Serpinb1a Sgip1 Sh2d4a Sh3bgrl
Skp1 Slc12a6 Slc25a51 Slc30a10 Slc38a2 Slc38a6 Slf2 Slk Smarcc2 Smc1a Smc2 Smc3 Smc4 Smg1 Sod1 Sord Sox4 Spcs3 Spire1 Spns2 Sptbn1 Srgn Srrm2 Srsf3 Srsf5
Srsf7 Stag2 Stard10 Stmn1 Stom Stx2 Suclg2 Sun2 Susd1 Suz12 Syk Tacc1 Tars3 Tbc1d9b Tecr Tfdp2 Tfrc Tkt Tlk1 Tln1 Tmbim6 Tmem123 Tmem14c Tmem164 Tmem59
Tmpo Tmsb10 Tmsb4x Tnrc6b Tns1 Top2a Top2b Topbp1 Tpr Tpt1 Tpt1-ps3 Trpm7 Tsc22d1 Tsnax Ttc3 Ttll12 Ttyh3 Tut7 Txnip Ubc Ube2l3 Ube2r2 Ubp1 Ucp2 Ugcg
Urod Usf3 Usp24 Usp25 Usp34 Usp9x Vars1 Vcl Vps13b Vps13d Wapl Wdr26 Wdr36 Wdr90 Wnk1 Wrn Xpr1 Ywhaq Zeb2 Zfp36l2 Zhx1 Znrf1

Study: GSE57875
